Gene set: CPC014 MCF7 6H-hy-50878-10.0
Species: Homo sapiens
Database: Enrichr library LINCS L1000 Chem Pert
Set type: genes differentially expressed after treatment with a drug or compound
Resource: https://clue.io/

Up-regulated or higher (104):
CCDC91 TLCD3A CACNG4 TM4SF1 ALDOC CLDN7 PKP3 NRTN KCND3 AMDHD2 ADRA2C CYSLTR2 ATP2A3 ZWILCH POU3F2 ITGA2 ITIH4 EI24 NPY CA4 ARMC6 LIPA CEP72 ARHGAP28 ECH1
HEXB TANC2 CLEC7A HUS1 CACNA1G SPAG7 ANKRD17 ZWINT CLEC10A AGO2 KANSL2 ARID5B NRSN2 CDK13 TFDP2 H4C4 IL22RA1 RREB1 HBB IVNS1ABP HIC2 CAPN10 RASGRF1 PKLR GOLGA1
BHLHE40 BTN3A2 ATP2C1 AMACR TCP10L3 ACAA2 ESR1 ANKRD10 IL15 ARHGAP33 HAVCR1 EPB41L3 DDB1 CALU KLRC3 CHD4 CARD8 NTRK2 CLDND1 NEMP1 CLPX ADRA1A MLNR DLEC1 ZXDB
CR2 COPZ1 SCYL3 EIF5A NPAS1 NPEPL1 ENTPD4 DHRS7 CACNG5 NOTCH1 TOR1AIP1 TPSB2 SOX11 CARMIL1 ADARB1 CD3G CRELD2 CNPPD1 ITCH IPO9 RPA1 REEP4 ZXDC NOP14-AS1 VAPB
ARID3B KBTBD11 CCT6A CAB39

Down-regulated or lower (75):
- HGFAC (HGF activator)
- GNPDA1 (glucosamine-6-phosphate deaminase 1)
- EIF2AK1 (eukaryotic translation initiation factor 2 alpha kinase 1)
- JADE2 (jade family PHD finger 2)
- DENND3 (DENN domain containing 3)
- ANXA11 (annexin A11)
- ICAM3 (intercellular adhesion molecule 3)
- CLSPN (claspin)
- CRY2 (cryptochrome circadian regulator 2)
- RFX5 (regulatory factor X5)
- F2RL1 (F2R like trypsin receptor 1)
- CRTC3 (CREB regulated transcription coactivator 3)
- ACAA1 (acetyl-CoA acyltransferase 1)
- ERCC8 (ERCC excision repair 8, CSA ubiquitin ligase complex subunit)
- APOBEC1 (apolipoprotein B mRNA editing enzyme catalytic subunit 1)
- ZNF148 (zinc finger protein 148)
- ATP5MG (ATP synthase membrane subunit g)
- NGRN (neugrin, neurite outgrowth associated)
- BZW1 (basic leucine zipper and W2 domains 1)
- ATG4A (autophagy related 4A cysteine peptidase)
- NREP (neuronal regeneration related protein)
- BAHD1 (bromo adjacent homology domain containing 1)
- AMBRA1 (autophagy and beclin 1 regulator 1)
- HSD17B12 (hydroxysteroid 17-beta dehydrogenase 12)
- BACE2 (beta-secretase 2)
- ALCAM (activated leukocyte cell adhesion molecule)
- ELAVL1 (ELAV like RNA binding protein 1)
- TSPAN3 (tetraspanin 3)
- CMKLR1 (chemerin chemokine-like receptor 1)
- NUDCD3 (NudC domain containing 3)
- RACK1 (receptor for activated C kinase 1)
- CHRNG (cholinergic receptor nicotinic gamma subunit)
- MISP (mitotic spindle positioning)
- HLA-DRA (major histocompatibility complex, class II, DR alpha)
- PCLAF (PCNA clamp associated factor)
- PCOLCE2 (procollagen C-endopeptidase enhancer 2)
- DCAF7 (DDB1 and CUL4 associated factor 7)
- CAMK2A (calcium/calmodulin dependent protein kinase II alpha)
- CYP4A11 (cytochrome P450 family 4 subfamily A member 11)
- HCK (HCK proto-oncogene, Src family tyrosine kinase)
- WASHC4 (WASH complex subunit 4)
- IL1B (interleukin 1 beta)
- ZZZ3 (zinc finger ZZ-type containing 3)
- ADGRB1 (adhesion G protein-coupled receptor B1)
- GINS3 (GINS complex subunit 3)
- SPOCK3 (SPARC (osteonectin), cwcv and kazal like domains proteoglycan 3)
- ARHGAP26 (Rho GTPase activating protein 26)
- TXNL4B (thioredoxin like 4B)
- EEF1D (eukaryotic translation elongation factor 1 delta)
- RPS6KA3 (ribosomal protein S6 kinase A3)
- CDHR1 (cadherin related family member 1)
- POLE2 (DNA polymerase epsilon 2, accessory subunit)
- NUP93 (nucleoporin 93)
- PSMD2 (proteasome 26S subunit ubiquitin receptor, non-ATPase 2)
- VCP (valosin containing protein)
- HNRNPH2 (heterogeneous nuclear ribonucleoprotein H2)
- EML3 (EMAP like 3)
- ACKR2 (atypical chemokine receptor 2)
- LINC00588 (long independently transcribed non-coding RNA 588)
- BRCA2 (BRCA2 DNA repair associated)
- ETFB (electron transfer flavoprotein subunit beta)
- EFNA3 (ephrin A3)
- B4GALT1 (beta-1,4-galactosyltransferase 1)
- EIF1 (eukaryotic translation initiation factor 1)
- NOSIP (nitric oxide synthase interacting protein)
- HDLBP (high density lipoprotein binding protein)
- ACP1 (acid phosphatase 1)
- CIAO3 (cytosolic iron-sulfur assembly component 3)
- DNAJA3 (DnaJ heat shock protein family (Hsp40) member A3)
- ASGR2 (asialoglycoprotein receptor 2)
- TRIB1 (tribbles pseudokinase 1)
- DUSP14 (dual specificity phosphatase 14)
- TACC2 (transforming acidic coiled-coil containing protein 2)
- AZU1 (azurocidin 1)
- BSPRY (B-box and SPRY domain containing)
